Gene set: LJP005 HT29 24H-NVP-AUY922-1.11
Species: Homo sapiens
Database: Enrichr library LINCS L1000 Chem Pert
Set type: genes differentially expressed after treatment with a drug or compound
Resource: https://clue.io/

Up-regulated or higher (111):
ADRB2, ANXA4, AOC1, APOD, ATP9A, AZGP1, BAG3, BCL6, BEX1, BRD8, CCNG1, CD99, CEACAM6, CFB, CHST1, CITED2, CLCA1, CLEC2B, CNOT2, CP, CYP4B1, DEFB1, DNAJB2, EDN3, EFHC1,
EFNA1, ELF1, ERBB3, ERBB4, FAM114A1, FCGBP, FGFR2, FOLR1, FOXO4, FXR1, GLRX, GPNMB, GSDMB, HECA, HEPH, HMG20B, HSD17B11, HSPB1, HSPH1, IGBP1, IRS2, KDM3A, LCN2, MAGEA12, MAGEA3,
MAGEA6, MAGED2, MAOA, MKRN1, MLPH, MSN, MT1F, MT1G, MT1H, MT1HL1, MT1X, MVP, NEBL, NNMT, NPTX2, NUPR1, P3H2, PKIG, PLCB4, PRAME, PROS1, PRUNE2, PSMB8, PTPRK, PXDN,
QPRT, RARRES1, RGCC, RNASE1, RNF130, RPS4Y1, SAT1, SCD, SELENBP1, SEMA3C, SERINC3, SERINC5, SLC26A2, SLC34A2, SLC3A1, SLPI, SOX4, ST6GALNAC2, STAT6, STXBP1, SULT1A1, SYBU, SYNE2, TARP, TFPI,
TNFSF10, TPP1, TRIM2, TSC22D3, TUSC3, VWA5A, WFDC2, WIF1, WSB1, ZMYM2, ZMYND8

Down-regulated or lower (86):
ABCC5, ABCE1, ACAT2, ADO, AKR1B10, BMAL2, BOP1, BRIX1, CA12, CCNF, CD320, CDC25A, CDC6, CDCA4, CDK1, CSTA, CYCS, DDX21, DTL, DUSP5, DUSP6, DUSP7, EGR2, EHD4, EIF2S1,
ELOVL6, EREG, EXOSC4, FABP5, FEN1, FOSL1, GATA3, GINS1, GINS2, GRWD1, H2AX, HMGB2, IER3, IPO5, KRT13, KRT6A, KRT6B, LOXL1, MCL1, MCM2, MCM3, MCM4, MCM6, MELK, MRPL3,
MTCL1, NME1, NOLC1, NTRK2, NXT1, ODC1, PAICS, PAK1IP1, PHLDA1, PPIF, PTGS2, PUM3, RAB20, RAD23B, RBPMS, RCAN2, RHCG, RRM2, SDC1, SFN, SGCB, SLC5A6, SPINK5, SPRR3, SRM,
STAT1, TFAM, THAP11, TIAM1, TMPRSS11E, TOP2A, TYMS, UBE2C, UPP1, WEE1, ZWINT
